Organism: Homo sapiens
Source: Enrichr library LINCS L1000 Chem Pert
Set type: genes differentially expressed after treatment with a drug or compound
Resource: https://clue.io/

Up-regulated or higher (98):
- FUT8 (fucosyltransferase 8)
- IL6ST (interleukin 6 cytokine family signal transducer)
- SIK1 (salt inducible kinase 1)
- ALDH3A2 (aldehyde dehydrogenase 3 family member A2)
- TFF1 (trefoil factor 1)
- CDKN1B (cyclin dependent kinase inhibitor 1B)
- TGFBR3 (transforming growth factor beta receptor 3)
- CAPN1 (calpain 1)
- MAST4 (microtubule associated serine/threonine kinase family member 4)
- MT1F (metallothionein 1F)
- SLC39A14 (solute carrier family 39 member 14)
- MSLN (mesothelin)
- BIRC3 (baculoviral IAP repeat containing 3)
- CXCL1 (C-X-C motif chemokine ligand 1)
- ANKRD10 (ankyrin repeat domain 10)
- CXCL8 (C-X-C motif chemokine ligand 8)
- TICAM1 (TIR domain containing adaptor molecule 1)
- COL11A1 (collagen type XI alpha 1 chain)
- AKR1C3 (aldo-keto reductase family 1 member C3)
- BAG3 (BAG cochaperone 3)
- CHN1 (chimerin 1)
- FGFR2 (fibroblast growth factor receptor 2)
- SHTN1 (shootin 1)
- WFDC2 (WAP four-disulfide core domain 2)
- XIST (X inactive specific transcript)
- SCUBE2 (signal peptide, CUB domain and EGF like domain containing 2)
- SATB2 (SATB homeobox 2)
- TIPARP (TCDD inducible poly(ADP-ribose) polymerase)
- ZC3H12A (zinc finger CCCH-type containing 12A)
- PRAME (PRAME nuclear receptor transcriptional regulator)
- SLC38A2 (solute carrier family 38 member 2)
- ITM2C (integral membrane protein 2C)
- ISG15 (ISG15 ubiquitin like modifier)
- TENT5A (terminal nucleotidyltransferase 5A)
- RABGAP1L (RAB GTPase activating protein 1 like)
- NPTX2 (neuronal pentraxin 2)
- FKBP14 (FKBP prolyl isomerase 14)
- DUSP1 (dual specificity phosphatase 1)
- GHR (growth hormone receptor)
- APBB2 (amyloid beta precursor protein binding family B member 2)
- CD55 (CD55 molecule (Cromer blood group))
- CCL20 (C-C motif chemokine ligand 20)
- CDKN1A (cyclin dependent kinase inhibitor 1A)
- TNFAIP3 (TNF alpha induced protein 3)
- RAB8A (RAB8A, member RAS oncogene family)
- GPC4 (glypican 4)
- PTP4A1 (protein tyrosine phosphatase 4A1)
- DMBT1 (deleted in malignant brain tumors 1)
- ACKR3 (atypical chemokine receptor 3)
- SLC39A4 (solute carrier family 39 member 4)
- SOD2 (superoxide dismutase 2)
- UQCRH (ubiquinol-cytochrome c reductase hinge protein)
- PPARG (peroxisome proliferator activated receptor gamma)
- TOB1 (transducer of ERBB2, 1)
- PELI2 (pellino E3 ubiquitin protein ligase family member 2)
- CFB (complement factor B)
- H2BC12L (H2B clustered histone 12 like)
- NFIL3 (nuclear factor, interleukin 3 regulated)
- RHOB (ras homolog family member B)
- IFITM1 (interferon induced transmembrane protein 1)
- SPON1 (spondin 1)
- TFF3 (trefoil factor 3)
- RGCC (regulator of cell cycle)
- RGS1 (regulator of G protein signaling 1)
- KLF5 (KLF transcription factor 5)
- POLR1D (RNA polymerase I and III subunit D)
- STK26 (serine/threonine kinase 26)
- KLF4 (KLF transcription factor 4)
- MT1X (metallothionein 1X)
- HSPA6 (heat shock protein family A (Hsp70) member 6)
- TMEM243 (transmembrane protein 243)
- MYC (MYC proto-oncogene, bHLH transcription factor)
- SLC39A8 (solute carrier family 39 member 8)
- LDLR (low density lipoprotein receptor)
- MT1E (metallothionein 1E)
- ADCY9 (adenylate cyclase 9)
- ME1 (malic enzyme 1)
- JMJD6 (jumonji domain containing 6, arginine demethylase and lysine hydroxylase)
- POU2AF1 (POU class 2 homeobox associating factor 1)
- FOXO3 (forkhead box O3)
- ZFP36 (ZFP36 zinc finger CCCH-type)
- NFKBIA (NFKB inhibitor alpha)
- PELI1 (pellino E3 ubiquitin protein ligase 1)
- EMP3 (epithelial membrane protein 3 (MAM blood group))
- ESR1 (estrogen receptor 1)
- CAV1 (caveolin 1)
- FOSB (FosB proto-oncogene, AP-1 transcription factor subunit)
- HMGCS1 (3-hydroxy-3-methylglutaryl-CoA synthase 1)
- HSPA1A (heat shock protein family A (Hsp70) member 1A)
- HERPUD1 (homocysteine inducible ER protein with ubiquitin like domain 1)
- CEMIP (cell migration inducing hyaluronidase 1)
- IFI27 (interferon alpha inducible protein 27)
- DEPTOR (DEP domain containing MTOR interacting protein)
- COL5A2 (collagen type V alpha 2 chain)
- DDIT4 (DNA damage inducible transcript 4)
- H2BC8 (H2B clustered histone 8)
- CEMIP2 (cell migration inducing hyaluronidase 2)
- SLC12A2 (solute carrier family 12 member 2)

Down-regulated or lower (56):
ACP3, ADGRL2, S100A9, SLC16A3, SMC4, AGTR1, PURA, TFPI2, PLK1, TBP, RBP1, CD59, TARP, CD93, RIMS3, NR2F1, CAMK2N1, CLU, CCN1, GTPBP8, CX3CR1, ANGPT1, MSMB, CDC20, TOP2A,
ANP32A, RAB31, RPS4Y1, UCP2, CANT1, PKIA, C7, CCNA2, TM4SF1, EFEMP1, PEX11A, CA12, GABRP, CPNE3, IDH2, SDC2, CD36, PEA15, KRT5, CDC42EP3, PRKCD, SATB1, MTERF3, RGS4, TACSTD2,
CCNF, KRT23, NIBAN1, ADAM28, RAD21, AQP3

Gene list: LJP006 SKBR3 3H-NVP-TAE684-10
